Gene list: CPC014 ASC 24H-a8674-10.0
Species: Homo sapiens
Database: Enrichr library LINCS L1000 Chem Pert
Set type: genes differentially expressed after treatment with a drug or compound
Resource: https://clue.io/

Up-regulated or higher (69):
ABCD3, ADAMTS7, AFP, ANP32A, AOC2, APOBR, ARID5B, ASGR1, ASRGL1, BDH2, C5, CACNA1I, CAV1, CCL25, CDADC1, CDC42, CDC42EP4, CDHR1, CHIC2, CLN5, DDX28, DTNA, DTX2, EDA2R, EIF4EBP1,
ERAP1, ERLIN1, ESR1, FAM13B, FAM234B, FGA, GJB3, GLUL, GM2A, GRID2, HAVCR1, HGF, HSD17B11, IL16, INPP4A, LLPH, LOX, MIS18A, MTMR7, MVB12B, NOP14-AS1, NOX4, NR0B2, ODAD2, PEX1,
PKLR, PTPRJ, RARB, RFX1, RGS5, SLC5A6, SMC1A, TALDO1, TANC2, TUBB6, UBQLN2, USP7, WASHC3, WNT7A, WSB2, ZNF132, ZNF821, ZNF83, ZWILCH

Down-regulated or lower (108):
- ABCB6 (ATP binding cassette subfamily B member 6 (LAN blood group))
- ABCF3 (ATP binding cassette subfamily F member 3)
- ABL2 (ABL proto-oncogene 2, non-receptor tyrosine kinase)
- ACAT1 (acetyl-CoA acetyltransferase 1)
- ACSBG1 (acyl-CoA synthetase bubblegum family member 1)
- ACVR1 (activin A receptor type 1)
- ADAMTS2 (ADAM metallopeptidase with thrombospondin type 1 motif 2)
- ADAR (adenosine deaminase RNA specific)
- AHCYL2 (adenosylhomocysteinase like 2)
- ALOX5 (arachidonate 5-lipoxygenase)
- APOC4 (apolipoprotein C4)
- APOD (apolipoprotein D)
- ARHGAP28 (Rho GTPase activating protein 28)
- ASGR2 (asialoglycoprotein receptor 2)
- ASH1L (ASH1 like histone lysine methyltransferase)
- ASPN (asporin)
- ATF4 (activating transcription factor 4)
- ATF6 (activating transcription factor 6)
- BFAR (bifunctional apoptosis regulator)
- BID (BH3 interacting domain death agonist)
- BIRC2 (baculoviral IAP repeat containing 2)
- BLNK (B cell linker)
- BLOC1S1 (biogenesis of lysosomal organelles complex 1 subunit 1)
- BMP1 (bone morphogenetic protein 1)
- BRCA2 (BRCA2 DNA repair associated)
- BUB1 (BUB1 mitotic checkpoint serine/threonine kinase)
- C14orf93 (chromosome 14 open reading frame 93)
- CADM4 (cell adhesion molecule 4)
- CCL18 (C-C motif chemokine ligand 18)
- CCL5 (C-C motif chemokine ligand 5)
- CCNL2 (cyclin L2)
- CD320 (CD320 molecule)
- CD33 (CD33 molecule)
- CD86 (CD86 molecule)
- CD8B (CD8 subunit beta)
- CDK6 (cyclin dependent kinase 6)
- CDKN1C (cyclin dependent kinase inhibitor 1C)
- CLCA2 (chloride channel accessory 2)
- CNOT4 (CCR4-NOT transcription complex subunit 4)
- COL4A1 (collagen type IV alpha 1 chain)
- CPNE1 (copine 1)
- CRB1 (crumbs cell polarity complex component 1)
- CTSD (cathepsin D)
- CYLD (CYLD lysine 63 deubiquitinase)
- CYP3A43 (cytochrome P450 family 3 subfamily A member 43)
- CYP4A11 (cytochrome P450 family 4 subfamily A member 11)
- DCAF7 (DDB1 and CUL4 associated factor 7)
- DEK (DEK proto-oncogene)
- DHRS7 (dehydrogenase/reductase 7)
- DHRS9 (dehydrogenase/reductase 9)
- DKK3 (dickkopf Wnt signaling pathway inhibitor 3)
- DNAJB1 (DnaJ heat shock protein family (Hsp40) member B1)
- DNAJC1 (DnaJ heat shock protein family (Hsp40) member C1)
- DSG2 (desmoglein 2)
- DUSP7 (dual specificity phosphatase 7)
- EIF2B2 (eukaryotic translation initiation factor 2B subunit beta)
- ELAVL4 (ELAV like RNA binding protein 4)
- ETF1 (eukaryotic translation termination factor 1)
- FAM53B (family with sequence similarity 53 member B)
- FEV (FEV transcription factor, ETS family member)
- FOXO3 (forkhead box O3)
- GABBR2 (gamma-aminobutyric acid type B receptor subunit 2)
- GADD45B (growth arrest and DNA damage inducible beta)
- GAPDH (glyceraldehyde-3-phosphate dehydrogenase)
- GHR (growth hormone receptor)
- GNL3L (G protein nucleolar 3 like)
- GPRASP3 (G protein-coupled receptor associated sorting protein family member 3)
- GRN (granulin precursor)
- GUK1 (guanylate kinase 1)
- H2BC8 (H2B clustered histone 8)
- HESX1 (HESX homeobox 1)
- HEXIM1 (HEXIM P-TEFb complex subunit 1)
- HOXD10 (homeobox D10)
- HSD17B2 (hydroxysteroid 17-beta dehydrogenase 2)
- IFNA2 (interferon alpha 2)
- LAMB4 (laminin subunit beta 4)
- MAP2K2 (mitogen-activated protein kinase kinase 2)
- METTL16 (methyltransferase 16, RNA N6-adenosine)
- MSH6 (mutS homolog 6)
- NALF2 (NALCN channel auxiliary factor 2)
- NFIB (nuclear factor I B)
- NGRN (neugrin, neurite outgrowth associated)
- NOTCH1 (notch receptor 1)
- NR2E1 (nuclear receptor subfamily 2 group E member 1)
- NRG1 (neuregulin 1)
- NTRK2 (neurotrophic receptor tyrosine kinase 2)
- NUP133 (nucleoporin 133)
- PAIP1 (poly(A) binding protein interacting protein 1)
- PCM1 (pericentriolar material 1)
- PIK3C2B (phosphatidylinositol-4-phosphate 3-kinase catalytic subunit type 2 beta)
- PIK3R4 (phosphoinositide-3-kinase regulatory subunit 4)
- PLPBP (pyridoxal phosphate binding protein)
- PRKAR1A (protein kinase cAMP-dependent type I regulatory subunit alpha)
- RFX5 (regulatory factor X5)
- RNMT (RNA guanine-7 methyltransferase)
- SKIC2 (SKI2 subunit of superkiller complex)
- SLC35F6 (solute carrier family 35 member F6)
- ST6GAL1 (ST6 beta-galactoside alpha-2,6-sialyltransferase 1)
- STAT3 (signal transducer and activator of transcription 3)
- STX4 (syntaxin 4)
- TENT4A (terminal nucleotidyltransferase 4A)
- TMEM267 (transmembrane protein 267)
- TSPAN4 (tetraspanin 4)
- ZNF443 (zinc finger protein 443)
- ZNF783 (zinc finger protein 783)
- ZNF79 (zinc finger protein 79)
- ZNHIT2 (zinc finger HIT-type containing 2)
- ZNHIT6 (zinc finger HIT-type containing 6)
